Organism: Homo sapiens
Source: Harmonizome dataset Carcinogenome Chemical Perturbation Carcinogenicity Signatures
Set type: small molecule perturbation
Association: gene-small molecule perturbation associations by differential expression of gene following small molecule perturbation
Measurement: gene expression by L1000 assay

Increased expression (55):
P4HTM, PEX11A, PPARG, MYLK, SQOR, MAMLD1, BACE2, CBR3, MLLT11, E2F2, IKBKE, ADGRE5, ST3GAL5, GPER1, TIAM1, MAP7, PTGS2, TAC4, JADE2, PPP1R13B, ALDOC, NOTCH1, INPP4B, HOXA10, TREM1,
NUDT9, IKZF1, BLMH, C2CD2, KIF20A, EDN2, XPNPEP1, UFM1, CHN1, CEMIP2, ERBB3, CCL2, KIF5C, PCDHGA10, LY75-CD302, PTK2, STIMATE, EPHA3, SSBP2, GFOD1, GFRA1, ZNF660-ZNF197, ANKH, ERO1A, STX1A,
FCHO1, KRT18, IFT81, EGF, TCTN1

Decreased expression (30):
OXA1L CCNB2 YTHDF1 SLC7A5 LOC124907782 SUPV3L1 SPAG4 CASP7 IARS2 LDHD PCNA FASTKD5 TLR4 HMG20B WDR7 ARID5B RNF167 TCIRG1 AUP1 CAMLG TLCD3A DHX29 NUSAP1 RAB3A ZMIZ1
NCK1 PGAP2 TOR1A CLTB ZNF668

Gene list: CRCGN014_HEPG2_3H:E08
UnTrt perturbation at 3 h in HEPG2 (Carcinogenome)
